Set: CPC013 PC3 24H-s-8599-10.0
Species: Homo sapiens
Database: Enrichr library LINCS L1000 Chem Pert
Set type: genes differentially expressed after treatment with a drug or compound
Resource: https://clue.io/

Up-regulated or higher (23):
- DOCK9 (dedicator of cytokinesis 9)
- ASRGL1 (asparaginase and isoaspartyl peptidase 1)
- EPOR (erythropoietin receptor)
- DCAF10 (DDB1 and CUL4 associated factor 10)
- RRP8 (ribosomal RNA processing 8)
- CMAS (cytidine monophosphate N-acetylneuraminic acid synthetase)
- BCKDK (branched chain keto acid dehydrogenase kinase)
- COL8A2 (collagen type VIII alpha 2 chain)
- NPR2 (natriuretic peptide receptor 2)
- RBM15B (RNA binding motif protein 15B)
- CDHR1 (cadherin related family member 1)
- PRCP (prolylcarboxypeptidase)
- GTSE1 (G2 and S-phase expressed 1)
- MAIP1 (matrix AAA peptidase interacting protein 1)
- KIF5C (kinesin family member 5C)
- C11orf71 (chromosome 11 open reading frame 71)
- AKT1 (AKT serine/threonine kinase 1)
- CCDC59 (coiled-coil domain containing 59)
- CDKN2D (cyclin dependent kinase inhibitor 2D)
- IGHM (immunoglobulin heavy constant mu)
- GULP1 (GULP PTB domain containing engulfment adaptor 1)
- ATXN1 (ataxin 1)
- PLXNA1 (plexin A1)

Down-regulated or lower (12):
BBIP1, EPS15, PDGFRA, IFNA14, BTN3A1, CDC16, COL5A1, AASS, AMPH, IFT122, ZSCAN18, CD84
